Organism: Mus musculus
Source: Enrichr library HDSigDB Mouse 2021
Set type: gene signatures collected for Huntington's disease research
Resource: https://www.hdinhd.org/

Genes (319):
Abca3, Abl2, Acaca, Adam17, Aff4, Agl, Ago1, Ago2, Akap11, Als2, Amotl1, Anapc1, Ankib1, Ankrd52, Ano6, Ap2b1, Arfgef2, Arhgap21, Arhgap35, Arhgef12, Arhgef17, Arhgef5, Armcx2, Arsb, Atl3,
Atmin, Atp11a, Atp13a3, Atp2a2, Atp6v0a2, Atp7a, Atrn, Atrnl1, Atxn1l, Bcor, Bcorl1, Bcr, Btg1, C2cd2l, Cacul1, Cand1, Cdc26, Cdk12, Cds2, Cep104, Chd8, Ckap5, Clec16a, Cmtm4, Cnot1,
Coa5, Cpd, Cplane1, Crkl, Ctdsp2, Cyfip1, Dcaf7, Dcbld2, Ddb1, Ddx6, Dennd4c, Dennd5a, Depdc5, Dgkd, Diaph1, Dicer1, Dip2a, Dip2b, Dip2c, Dlg5, Dnajc13, Dnajc5, Dock1, Dpp8, Dstyk,
Dync1h1, Dysf, Eaf1, Edem1, Eif4ebp2, Eola1, Epg5, Erc1, Erlin2, Fam168b, Fam171b, Fam20b, Fam91a1, Fancm, Faxc, Flna, Flnb, Flnc, Fryl, Gak, Gapvd1, Gnptab, Gpam, Gtf3c4, Hcfc1,
Hdlbp, Heatr5b, Hectd1, Herc1, Herc2, Hif1an, Hipk2, Hipk3, Hivep1, Hnrnpa1, Hnrnpa3, Hnrnpd, Hoxb8, Hs2st1, Huwe1, Icmt, Igf2r, Il1rn, Insig2, Ints3, Ipo9, Ipp, Iqgap1, Iqgap3, Itga3,
Itga6, Itsn2, Kcnq1ot1, Kdm2a, Kif1b, Kif3b, Klhdc10, Kntc1, Lamc1, Lig3, Limd1, Lpgat1, Lrba, Lrpprc, Lrrk2, Ltn1, Luc7l3, Luzp1, Ly75, Macf1, Man1a2, Manba, Map3k3, Map3k7, Mast2,
Mbtps1, Mcm9, Mecp2, Med13l, Med14, Mlec, Mob1a, Mon2, Mphosph8, Mrtfb, Mtcl2, Mterf4, Mtmr1, Mtmr3, Myh10, Myo9b, Myof, Naa16, Nbas, Ncapd2, Nckap1, Ncoa2, Ncoa3, Ndst1, Nek9,
Nhlrc2, Nin, Notch2, Nploc4, Nr2c2, Nsd2, Nsrp1, Nt5dc3, Nup205, Oga, Opa1, Osbpl11, Otud7b, Pak2, Pank3, Pard3, Parva, Pcdhgc3, Pcdhgc4, Pcyt1a, Pdcd6ip, Pdpk1, Pdpr, Pggt1b, Pik3cb,
Pik3r4, Pitpnb, Pkd1, Pkp4, Plekhm3, Pofut1, Pola1, Pou2f1, Ppp4r1, Ppp6r3, Prkacb, Prkar2a, Prpf8, Prrc2b, Psme4, Ptk2, Ptpn11, Ptprf, Pygb, Rab3gap1, Rab3gap2, Rab43, Rad54l2, Ralgapb, Rap1gds1,
Rapgef1, Rapgef6, Rbsn, Rcan3, Rcor1, Reep3, Ripk2, Rnf216, Rpa1, Rpl10a, Rptor, Rubcn, Safb2, Samd8, Sbf2, Sbno1, Sec16a, Serinc5, Sertad2, Setx, Sft2d2, Sh3rf1, Sidt2, Slain2, Slc11a2,
Slc12a6, Slc36a4, Slc39a9, Slc41a1, Smad4, Smarce1, Snx19, Snx25, Snx27, Snx30, Specc1l, Spen, Spg11, Sptan1, Srcap, St3gal6, Stag1, Stambpl1, Ston1, Sun1, Svbp, Synj1, Tanc1, Tap1, Tbc1d1,
Tbc1d2b, Tbc1d9, Tcf7l2, Tfdp2, Tgfbrap1, Timp2, Tjp1, Tln1, Tmed8, Tmem127, Tnks2, Tnpo1, Tnrc6c, Traf3, Trappc10, Trappc11, Trim37, Ttf2, Ube3b, Ube3c, Ubn1, Ubr4, Ubr7, Uggt1, Unc119b,
Usf3, Usp24, Usp34, Utrn, Virma, Vps13b, Vps13c, Vps13d, Vwa8, Washc5, Wdfy3, Wdr7, Xpr1, Zcchc14, Zdhhc5, Zfp957, Zmym4, Zxdc, Zyg11b

Gene list: Genes Changed In Nortriptyline Treated STHdhQ111 Vs Control GSE129143
Study: GSE129143
